# N4BP1

Organism: Homo sapiens
Source: CM4AI KOLF21J CRISPRi Gene Perturbation Atlas, Harmonizome

Up-regulated genes (293):
ABCA13, ABCA5, ACBD6, ACOT1, ADAM2, ADAMTSL5, ADSS2, AHCY, AHRR, AICDA, ALB, ALKAL1, ANKRD55, ANKRD63, AP1G1, ARHGEF26, ASIC4, ASPA, BCKDK, BCL3, BSX, BTNL2, C11orf16, C11orf86, C11orf91,
C9orf57, CALML6, CAPZA2, CARD16, CBARP, CBX8, CCL22, CCR3, CD300A, CDC25A, CDK5R2, CEBPB, CEBPG, CH25H, CHRNA6, CLC, CLCF1, CLDN34, CLDN5, CLDN9, CLMP, CNTNAP4, COL20A1, CORO7, CRH,
CRYGC, CSF3R, CXCL14, CXCR2, CXorf58, CYGB, CYP2C9, CYP2E1, CYP3A43, CYP4B1, CYP4Z1, CYP51A1, DCAF4L1, DDX4, DENND10, DIPK2A, DLL4, DNAJC24, DOK7, DRD1, DSG1, DYNLT5, EFCAB12, EGR1, ENOSF1,
EPB42, ERFL, F2, FABP3, FAM107A, FBXO10, FMN2, FN1, FOXQ1, FREM2, FUCA2, GAB3, GABRR2, GAD2, GALNT5, GARIN6, GASK1B, GATA4, GATA6, GBP4, GDNF, GFI1, GLYAT, GNG8, GNGT2,
GOLGA7B, GPBAR1, GPR21, GRAMD4, GREM1, GRIN1, GRIN3A, GRIN3B, HCN3, HES2, HIVEP3, HLX, HMX3, HNF4A, HSF4, HSPB1, HSPB9, HTRA4, ID1, IFIT1, IFITM10, IL15, IL1B, IPO5, IRX5,
ISM2, KBTBD8, KCNA1, KCNK13, KCNV1, KCTD4, KLHL31, KNOP1, LAMA4, LAMC1, LDHB, LIX1L, LMX1A, LOC112694756, LOC114841035, LOC124902694, LOC124906010, LRRC70, LRRC74B, LSM4, MAGEL2, MCOLN1, MESP1, MFN2, MILR1,
MLF1, MMP21, MNX1, MPL, MR1, MS4A12, MTMR10, MUC16, MYO16, NACA2, NANOS3, NBPF10, NDST4, NDUFA2, NDUFS2, NDUFS3, NELFCD, NEURL3, NHLRC1, NIPAL4, NPIPA3, NRROS, NSG2, NXT1, OASL,
OLIG2, OR2A42, OR52L1, OR5A2, OR6B1, OTOP2, OTUD6A, P2RX3, P2RY8, PABPC1L2A, PAGE4, PATE4, PAX8, PAX9, PCDHGB5, PDE7B, PELI1, PGAP2, PGR, PHC3, PIWIL1, PKDCC, PLA2G2A, PLAGL1, PNPLA4,
PODN, PON1, POPDC2, PP2D1, PPP1R27, PRDM12, PRG4, PRR4, PRSS50, PRTFDC1, PSKH2, PTPN20, PUSL1, QKI, RAD54L2, RASAL3, RBM39, RFX2, RGS17, RHEX, RIMBP3C, RPL6, RPS21, RRAD, SAMHD1,
SCARA5, SDR16C5, SELENOT, SEMA3E, SEMA6D, SERPINB8, SGPP1, SH3BGR, SH3BP2, SHD, SIM1, SIM2, SIX2, SLC12A2, SLC22A10, SLC26A9, SLC35E4, SLC36A3, SLC37A2, SLC6A4, SLCO1C1, SMIM23, SMPD1, SOHLH1, SP100,
SPAG6, SPATS1, SPDYE6, SPON2, SULT1A2, SYNE2, SYT5, TBXT, TDO2, TEKT2, TG, TGM6, THEMIS, TIGIT, TIMD4, TLR6, TLR7, TMCO1, TMEM208, TMEM217, TMIGD1, TNR, TOMM22, TP73, TRIM31,
TTC16, TUBB8, UCN, VCP, VTN, WDFY4, WDR3, WFDC11, YBEY, YIF1A, YWHAB, ZC2HC1B, ZDHHC19, ZNF296, ZNF441, ZNF479, ZNF737, ZNF816
